Gene set: Genes Down-Regulated In Astrocytes Of zQ175DN Vs WT PMID32681824
Species: Homo sapiens
Database: Enrichr library HDSigDB Human 2021
Study: PMID:32681824
Set type: gene signatures collected for Huntington's disease research
Resource: https://www.hdinhd.org/

Genes (43):
- APOE (apolipoprotein E)
- ARGLU1 (arginine and glutamate rich 1)
- ATP1A2 (ATPase Na+/K+ transporting subunit alpha 2)
- BCAN (brevican)
- CKB (creatine kinase B)
- CLU (clusterin)
- CPE (carboxypeptidase E)
- CRYM (crystallin mu)
- CSPG5 (chondroitin sulfate proteoglycan 5)
- CST3 (cystatin C)
- DCLK1 (doublecortin like kinase 1)
- DDAH1 (dimethylarginine dimethylaminohydrolase 1)
- ENAH (ENAH actin regulator)
- FARP1 (FERM, ARH/RhoGEF and pleckstrin domain protein 1)
- GABRB1 (gamma-aminobutyric acid type A receptor subunit beta1)
- GLUL (glutamate-ammonia ligase)
- GRIN2C (glutamate ionotropic receptor NMDA type subunit 2C)
- HES5 (hes family bHLH transcription factor 5)
- HNRNPA2B1 (heterogeneous nuclear ribonucleoprotein A2/B1)
- KCNN2 (potassium calcium-activated channel subfamily N member 2)
- LSAMP (limbic system associated membrane protein)
- MT1X (metallothionein 1X)
- MT2A (metallothionein 2A)
- NDRG2 (NDRG family member 2)
- NTRK2 (neurotrophic receptor tyrosine kinase 2)
- NTSR2 (neurotensin receptor 2)
- NXN (nucleoredoxin)
- PENK (proenkephalin)
- PHKA1 (phosphorylase kinase regulatory subunit alpha 1)
- PLP1 (proteolipid protein 1)
- PNISR (PNN interacting serine and arginine rich protein)
- PREX2 (phosphatidylinositol-3,4,5-trisphosphate dependent Rac exchange factor 2)
- PTN (pleiotrophin)
- QKI (QKI, KH domain containing RNA binding)
- SIK3 (SIK family kinase 3)
- SLC1A2 (solute carrier family 1 member 2)
- SON (SON DNA and RNA binding protein)
- TCF4 (transcription factor 4)
- TRPS1 (transcriptional repressor GATA binding 1)
- TSPAN7 (tetraspanin 7)
- TTR (transthyretin)
- TTYH1 (tweety family member 1)
- VCL (vinculin)
